Organism: Mus musculus
Source: Enrichr library RNAseq Automatic GEO Signatures Mouse
Set type: genes differentially expressed between conditions of a GEO RNA-seq study

Up-regulated or higher (250):
Cpne2, Pcsk4, Whrn, Epop, Ankrd55, Unc79, Id4, Zbed4-ps1, Afg3l2, Ech1, Ihh, Cog7, Tpst1, Abcc4, Nln, Ces2d-ps, Cldn12, Ca2, Mblac2, Zfp395, Tars3, Auh, Sox12, Rnf145, Slc5a6,
Map2k6, Dele1, Adgrg2, Ssx2ip, Rab11fip1, Prss8, Cnot12, Smad9, Naa60, Sipa1l2, Cyp2a21-ps, Rundc3b, Ralgps2, Lima1, Bmp6, Zfyve9, Gpd1l, Tiam2, Msmp, Ak2, Slc25a21, Wdr46, Rab3ip, Adamts7, Sclt1,
Epha1, Grid1, Acvr2b, Decr2, Cnn3, Lrp4, Ugcg, Cyp46a1, Khdrbs3, RP23-316L10.2, Slc13a4, Stk35, Slc8a3, Mmadhc, Dctpp1, Lefty1, Sult1c2, Mapk4, Per3, Tdrp, Sh3bgrl2, Gm20441, Stim2, Ddo, Ppif,
Sema5b, Gclm, Ube2d-ps, Zfp503, Chmp4c, AI464131, Syde2, Crhr2, Ngef, Spast, Aldh3a2, Cdc42bpg, Plcb1, Azin2, Fign, Traf4, Irx1, Gstt2, Umod, Nup62cl, Ing1, Dclk3, Nmt2, Wee1, Angel2,
Usp2, Hspb6, Marveld1, Ppm1a, Shf, Bhlhb9, Mex3b, Marcksl1-ps4, Sgtb, Podn, Amer2, Dbp, Zfp385b, Tns3, Bmf, Slc30a3, Anks4b, Susd1, Spc24, Slc4a1, Pcyt1a, Slc34a1, Nebl, Nmrk1, Tk1,
Arhgap21, Myo10, Plekha8, Tcf24, Sult2a3, Rph3al, Wdr36, Dlec1, Mpv17, Gatad1, Timm8a1, Qpct, Vac14, Nmnat2, Por, Kcnk10, Fam20b, Fam47e, Paqr7, Zbtb14, Fzd4, Ntrk1, Atp23, Fut1, Poldip2,
Dym, Slc2a4, Fcer2a, Ankrd2, Pmm1, Ccdc85b, Ccdc57, Gm13453, Kank2, Prep, BC023829, Sult2a5, Pcp4l1, Tgm1, Gm10039, Lonrf1, Esrrg, Osbpl2, Daam1, Mfhas1, Dact2, Tdp2, Serpinb8, Cfap54, Pcyox1,
Dmrta1, Rassf6, Pank2, Rnf152, Pdgfrl, Thoc3, Dsg1c, Sh3yl1, Tmem9, Smad6, Zc3h8, Fam76a, Ppp1r3e, Gatc, Fhod3, Spc25, Kdsr, Slc16a12, Mep1a, Fam98c, Blnk, Fam20c, Abcb1a, Gas2l3, Fgfrl1,
Hsf4, Rnf24, Nt5dc2, Nab1, A930033H14Rik, Plekha3, Tmtc4, Eef2k, Hjurp, Cyp1a1, Cnnm1, Bdnf, Sptb, Jph1, Zbtb12, Atp7b, Bend7, Usp28, Hmgb3, Nmnat3, Tef, Gm14681, Slc25a13, Cys1, Unc13b,
Hook2, Yaf2, Ciart, Tnfrsf19, Srl, Clybl, Cdv3, Epb41l5, Mup-ps12, Gab1, Ldlrad3, Mup-ps14, Ranbp3l, Ifrd2, Peli3, Mkx, Steap2, Smad7, Gadd45a, Maco1, Rsph3b, Kap, Dnajb6, Gm6565, Tnfaip8l3

Down-regulated or lower (250):
6820431F20Rik, AA986860, Abl2, Acbd3, Acnat2, Acox2, Actb, Adam17, Adamts9, Adprh, Aff1, Alkbh1, Ankrd39, Ano10, Ap2a2, Apon, Arap1, Arhgef26, Arhgef5, Arid4b, Arl4a, Asap2, Atf6b, Atg16l2, Atp11a,
Atp2a2, Atxn7l1, B3gat3, Bbln, BC004004, BC017643, BC037034, Bcl2l1, Bclaf1, Bhmt, Bhmt1b, Blcap, Btbd19, C1qa, C1qb, C1qc, C4b, C8a, C8b, C9, Cacna1c, Calr, Caprin1, Ccar1, Ccnf,
Ccng2, Ccnl1, Cd83, Cdk12, Cep85, Champ1, Chd9, Chka, Cldn1, Clic4, Clock, Clpx, Col3a1, Col4a1, Col4a2, Commd7, Cpeb4, Cramp1, Ctsb, Ctss, Cyp21a2-ps, Dctn4, Ddc, Dennd2b, Desi2,
Diaph1, Dnmt3b, Dpf2, Dtx4, Dus2, Lbp, Eif1a, Eps8l2, Ethe1, Etv6, Fam13b, Fam20a, Fbn1, Fbxo6, Fhl2, Fnbp4, Fpgs, Fstl1, Gas7, Gldc, Gm2004, Gm3052, Gm8250, Gmeb2, Gpatch2l,
H1f2, Hivep1, Hmox2, Hspb8, Hspbap1, Ifi27, Ifitm3, Ift81, Igfbp1, Insig2, Irf2bp2, Irf7, Itsn1, Jade2, Klhl18, Kynu, Lasp1, Leo1, Leprotl1, Lgals3bp, Lgmn, Litaf, Lrch3, Lrig2, Lrrfip1,
Lurap1l, Ly6a, Ly6e, Mad2l2, Mapkapk2, Mdfic, Megf9, Mical2, Mif4gd, Mkrn1, Mocos, Mpeg1, Msc, Mt1, Mt2, Mthfr, N4bp2l2, Ncoa5, Nedd4l, Nelfa, Nfil3, Nktr, Nmral1, Nnmt, Cnp,
Nrbf2, Nudt4, Nup153, Nup98, Osbpl11, Oscp1, Oser1, Pafah1b1, Pdgfc, Pid1, Pigm, Pign, Pla1a, Pnkd, Pnp, Pnrc1, Poldip3, Ppfibp1, Proser2, Psmb11, Psmd14, Rasl11a, Rbm15, Rbm5, Rcan1,
Rhoj, Zfp36, Rnf144b, Rnf217, Rnmt, S100a10, Sema6b, Septin11, Septin7, Serpina1e, Sgpl1, Skil, Slc16a1, Slc16a6, Slc22a15, Slc30a10, Slc35a4, Slc39a14, Slc41a2, Slc45a3, Slc9a1, Smagp, Smarcd1, Smcr8, Sparc,
St3gal1, St8sia1, Stat3, Stra6l, Sumo3, Syne1, Tab2, Tacc2, Tardbp, Tbcb, Tedc2, Tet2, Thbs3, Ticam1, Tjp3, Tmem178b, Tmem67, Tmem87a, Tmie, Tnip2, Tox4, Tpst2, Tra2a, Tra2b, Traf3,
Traf7, Trim2, Trim25, Trp53inp1, Tubb2a, Tulp3, Ubb-ps, Ube2g2, Ube2u, Ubxn1, Usp38, Vcpip1, Wipf2, Wsb1, Ythdc1, Ythdf2, Zbtb16, Zbtb21, Zbtb49, Zc3h7a, Zfp1002, Zfp26, Zfp384, Zfp622, Zfr

Set: Changes Lcmv Cl13 Infection GSE118703 1
Study: GSE118703
